Rgnef Aggressive Ovarian Line GSE126560 1
Mus musculus, Enrichr library RNAseq Automatic GEO Signatures Mouse

Study: GSE126560
Set type: genes differentially expressed between conditions of a GEO RNA-seq study

Up-regulated or higher (250):
Abhd17c Abtb3 Adamts5 Ak4 Akap12 Akap5 Akt3 Aldh1a1 Als2cl Ammecr1 Amot Ank Ankrd27 Anxa6 Arcn1 Arhgap29 Arl4a Bnc1 Atf5 Atp2b4 Atp2c1 Azi2 B3galt1 Bace1 Basp1
Bcat1 Bckdk Bmper Brsk1 Btbd1 Cavin2 Ccdc141 Ccdc80 Ccdc85c Ccn4 Cdh2 Cdv3 Cep63 Cers4 Cers6 Cftr Cib1 Ckap4 Col11a1 Col5a2 Cpne8 Cpq Cryab Csf1 Ctsl
Cyfip1 Dag1 Dbn1 Dcbld1 Dclk1 Dennd4a Dmd Dnajc13 Dock1 Dock11 Dock8 Dse Dzip1l Eef2k Ei24 Eif4g2 Eml1 Endod1 Eomes Epha7 Esam Eya4 Fabp5 Fam131b Fam149a
Fam199x Fam20c Fbxl7 Fem1b Fgd3 Fhdc1 Fhl1 Fmnl2 Foxd1 Foxo1 Fstl1 Fzd4 Fzd6 Gab2 Galnt4 Garre1 Gca Gcnt1 Gdf6 Gm2a Gprc5b Gprin3 Grk5 Gvin1 Gyg1
Hmgn3 Hmgn5 Hs6st2 Hsd17b11 Hspa12a Htr1b Icam1 Ifit2 Il18rap Inhba Insyn1 Jcad Kcnab1 Kcnmb4 Kif26b Ldlrad4 Lgalsl Lox Loxl1 Loxl3 Lrrc75a Ly6e Mapk4 Ebf3 Mecom
Mesd Met Mfap3l Mical2 Mme Morc4 Mpzl2 Msrb3 Mtfmt Mtmr7 Myo10 Myo1b Myo5a Myo6 Myo9a Ncam1 Nes Nhs Nrg1 Nudt7 Oat Ophn1 Osbpl5 Oxr1 Oxsr1
P4ha1 Pak3 Pard3b Parva Pax5 Pcbp4 Pcdh18 Pcdh19 Pclaf Pde4d Pdzrn3 Peak1 Pkia Pak1 Pkp1 Plcb1 Plekha1 Plod2 Pmaip1 Podxl Poglut3 Ppfibp2 Ppib Ppm1m Ppp1r13l
Ppp2r2d Prex2 Prkar2a Ptchd4 Ptk2b Ptpn9 Ptprd Pxdn Rap1gap2 Rasa4 Rdx Retreg1 Rfx7 Ripk3 Ror1 Rras2 Rrm1 Ryk Samd5 Scarb1 Scube3 Sdc2 Sema3a Sema5a Serpinh1
Sgcb Sgsm1 Sh3rf3 Siglecg Sirpa Slc16a3 Slc25a48 Slc43a3 Slc44a2 Slit2 Socs2 Sorcs1 Sowahd Spcs2 Srprb Stag1 Stard9 Stau2 Stbd1 Stt3b Swap70 Tars3 Tbx18 Tceal8 Tcf12
Tead1 Tent5a Tfdp2 Thap12 Thbd Thumpd1 Timm8a1 Tollip Topbp1 Tpm1 Triqk Ulk2 Uri1 Usp31 Usp47 Vgll3 Vwa5a Wipi1 Xrn1 Zbtb47 Zfp146 Zfp521 Zfp629 Zfp646 Zfp9

Down-regulated or lower (250):
6030458C11Rik, A4galt, Abca7, Abcb6, Abcc1, Abcc4, Acot6, Adcy7, Adrm1, Aifm1, Aip, Akr1c18, Aldh2, Aldh3a1, Alppl2, Ank1, Ankrd35, Arhgap27, Arhgap28, Arhgap40, Arhgef28, Asap2, Aspscr1, Atp5if1, Atp6v0a1,
Aurkaip1, Avpi1, B3gnt3, Bbln, Blnk, Card14, Cbarp, Cbfa2t3, Cbr3, Ccl20, Ccn1, Cd82, Cdkn1a, Ces2g, Chst1, Chst11, Cited4, Clcf1, Clip2, Clstn3, Clu, Cntnap5a, Cops7a, Cpt2, Crtc1,
Cx3cl1, Cxcl16, Cyb561, D8Ertd738e, Dmkn, Dusp18, Dync1i1, Ecm1, Eeig1, Elf3, Elfn2, Elmo1, Epb41l1, Epb41l4b, Ephx1, Epn3, Erdr1x, Etv4, Eya2, Fads6, Fam234a, Fam43a, Fbln1, Fbxw5, Fer1l6,
Fetub, Ffar4, Fkbp8, Fxyd3, G6pdx, Gabarapl1, Galk2, Gchfr, Gipc2, Glipr1, Gm10175, Gm13932, Gm15280, Gnal, Gpd1, Gpr137b, Gss, Gsta1, Gsta4, Gsta5, Gsr, Hectd2, Hk1, Hmga1, Hoxa10,
Hr, Htra3, Id1, Ier3, Ifngr2, Igfbp6, Ikbkg, Il1rn, Il6ra, Inpp4b, Irf2, Ism1, Itga3, Itga4, Ivd, Kcnu1, Klhl21, Klrg2, Krt18, Lgals2, Lmtk3, Lonp1, Lrrtm4, Ltbp3, Magi1,
Map3k6, Mapk9, Mecr, Mfsd6, Mmp24, Mocos, Mppe1, Mrps18a, Mtss1, Mylk, Nck2, Ncmap, Ndufb7, Nebl, Nfe2l2, Nfkbia, Nr0b2, Nyap1, Oasl1, Oprd1, Osbpl3, Pappa, Parl, Parm1, Pawr,
Pced1b, Pcx, Pdk4, Perp, Pgd, Phf1, Phospho1, Pik3c2b, Pla2g6, Plekhh3, Ppif, Prkab1, Prr13, Psmb3, Psmb4, Psmd3, Ptpn13, Ptpn3, Ptprf, Ptprj, Pan2, Rgl1, Ripply1, Rnf144b, Rnf19b,
Rnf39, Rnf44, Rorc, RP24-560O24.2, Rpl12, Rps6ka1, Ryr2, Sbsn, Sema4g, Sgk1, Sh2d5, Sh3bp2, Slc14a1, Slc1a4, Slc22a23, Slc22a4, Slc25a27, Slc2a1, Slc35e4, Slc6a9, Slc7a11, Slc8b1, Slc9a8, Smpdl3b, Smug1,
Socs1, Sod1, Spire2, Spry4, Sptb, Srxn1, Stmn1, Stn1, Stxbp1, Sult2b1, Syt14, Szt2, Tapbp, Tars2, Tcea3, Tead4, Tesc, Tgfa, Tkt, Tle5, Tle6, Tmem176b, Tmem51, Tnfrsf21, Tnxb,
Tpcn1, Tprg1, Traf2, Trmt1, Tspan13, Tspan5, Tspan8, Ttyh2, Tubb3, Twist2, Uba52rt, Ube2g2, Uba52, Unkl, Vmn1r-ps128, Vnn1, Wnt4, Wnt6, Zdhhc18, Zdhhc4, Zfand2a, Zfas1, Zfpm1, Zmynd15, Zswim4
